Organism: Homo sapiens
Source: Enrichr library LINCS L1000 Chem Pert Consensus Sigs
Set type: genes differentially expressed after treatment with a drug or compound
Resource: https://maayanlab.cloud/sigcom-lincs/#/Download

Up-regulated or higher (246):
UBE2I, C3, DPYSL3, ITGA6, CENPU, STUB1, KLK10, HSD17B6, PDZRN3, RPS17, MMP12, CCL5, DNAJB1, LRRC17, STXBP2, GBP1, CD34, PRKD3, CDC42, SPON2, MACF1, ETF1, RSU1, PARP2, CCL8,
YME1L1, TNFAIP6, PLXNC1, TMEM204, RGS4, AP3M2, MCL1, ITGAM, COL11A1, CD27, S100A8, CTSK, FCGR3B, GYG2, MYL9, PF4, CILP, TMPRSS11E, PRPH, CEACAM1, SMARCD3, PHYH, CD59, EHD3, ERAP1,
SERINC5, CXCL9, CD38, KLF2, DLD, CANT1, AHNAK2, ATP6V1B2, GJA1, CRISPLD2, RIPK2, TCF21, JCHAIN, EYA2, ENTPD3, RRM1, CDK6, LAPTM4B, LUM, STAT1, EGR3, ECHDC3, LAMA4, C1R, XPO7,
HSPA8, KIT, CXCL13, HSPA14, TFPI, FOXC1, TSPYL5, PCYOX1L, ARHGEF6, ECHS1, EIF2S3, PRF1, RNF11, S100A9, CTSW, TCEAL2, PLS3, PRG2, PITRM1, ELAVL1, EIF5A, TRIM22, MCUB, ZWINT, LHFPL6,
AEBP1, GCH1, GREM1, CXCL14, FAM50B, ERBB3, ELANE, MPO, AQP5, S100A12, GZMK, IL15RA, GALNT11, SERPING1, GZMA, NMI, FSD1, ANXA6, MYH11, PDGFRA, ACTA2, ADAMTSL3, STAM, LTB, DSP,
ZNF267, HBS1L, COL14A1, SFRP4, BTN3A1, RTF1, LIG1, CRISP3, ANO1, MCM10, TSPYL1, COPS4, C1QA, MIA, PGLYRP1, COL5A2, GYG1, SPTBN1, SSPN, HOPX, IKBKE, FBLN5, MMP7, FASTKD5, NKG7,
ISLR, REEP5, MOAP1, TFRC, ZC3HAV1, C1S, RARRES2, EFEMP1, HSPA12A, COL5A1, MATN2, ARMCX2, UBE2E3, TENT5C, FRZB, LGALS3BP, CFHR2, LTBP2, ASPN, ENAH, CSGALNACT1, PRRX1, PDGFRL, GIMAP5, PRDX4,
MSRB2, DYSF, DCN, HACD3, SUV39H1, KIFAP3, TUBA4A, PDZK1IP1, GALNT10, SPARCL1, SPRR3, F12, PDAP1, ERG, P2RX5, COL3A1, FMO1, PSMB8, NOTCH2, CAST, SLC25A12, HP, MMP11, CCT6A, HAPLN1,
SSBP1, FXYD6, RUNX1, TCFL5, WWTR1, SRPK1, ARPP19, REXO2, ALOX5, NR4A1, TAP1, EPHB3, SFRP1, PENK, MXRA8, KANK2, CFH, ID4, LXN, ARG1, CMTR1, HAT1, GIMAP4, CCNE2, SERPINB5,
CHRM3, CDCA4, GLT8D2, CDK4, YTHDF2, PRDX2, HLA-F, BTBD3, MMP9, WFDC2, CNN1, CYTL1, IGLL1, PSMB9, PBK, GNPTAB, TCN1, BEX3, BPHL, CD81, PLAT

Down-regulated or lower (244):
ABCC3, ABITRAM, ACAT2, ACKR3, ACSL3, ACSL4, ADH5, ADM, ADORA2B, AFP, AHSG, AKAP1, AKR1B10, AKR1C1, AKR1C2, AKR1C3, ALCAM, ALDH2, ALDH3A2, ANGPTL4, ANPEP, ANXA5, APOD, AQP1, AREG,
ASRGL1, ASS1, AXL, BASP1, BAZ2B, BCAR3, BIK, BLNK, BMP4, CA12, CADM1, CAMK2N1, CCDC86, CCDC88A, CD1E, CD200, CD58, CD86, CELSR3, CEMIP, CES2, CETN2, CHN1, CIDEC, CLCA1,
CLK4, CNPY3, COLEC12, CPB1, CST3, CTSC, CUEDC1, CXADR, CXCL2, CXCL3, DAB2, DACH1, DDIT3, DDIT4, DHCR24, DHCR7, DHRS2, DKK1, DLK1, DNAJB6, DNAJC12, DPYSL2, EFNA1, EMX2, ENPP2,
EPB41L4B, EPHA2, ERBB2, ERCC1, ETNK1, EXT1, FADS1, FAM234B, FBP1, FBXL7, FCGBP, FCGRT, FEZ1, FGFR1, FKBP2, FLNB, FN1, FOXG1, FOXN3, FST, FTH1, G6PD, GABRE, GCLC, GCLM,
GFAP, GK, GNAS, GNE, GOT1, GRB7, GTPBP8, HILPDA, HK2, HMGB3, HMOX1, HOMER3, HSD17B7, HSPBAP1, ID1, IGFBP2, IGFBP4, IGSF3, INAVA, IRS2, ITGB4, ITM2C, KLF9, KMT5B, KRT19,
KRT8, KYNU, LACTB2, LGALS2, LGALS3, LIPE, LRIF1, MAGEB2, MAMLD1, MAOA, MCOLN1, MCTP1, MGLL, MGST3, MICALL1, MID1, MMD, MOSPD1, MRPS16, MSMB, MT1E, MT1F, MT1G, MT1H, MT1HL1,
MT1M, MT2A, MXI1, MYOF, MYRF, NBEA, NECTIN3, NELL2, NES, NR2F6, NRCAM, NSDHL, NXN, OPN3, PBLD, PBX1, PCP4, PDGFC, PDK4, PEG10, PLA2G2A, PLD3, PLIN2, PLIN3, PLXNB2,
PPP2R5E, PRUNE2, RAB14, RAMP1, RBM47, RNASE6, RRS1, RTN4, RUBCNL, RXRA, S100P, SALL1, SC5D, SCG5, SCGB1D2, SCNN1A, SELENOP, SERPINA1, SERPINA3, SERPINB2, SH3BP4, SH3TC1, SHB, SHTN1, SLC16A1,
SLC16A5, SLC22A4, SLC27A2, SLC27A3, SLC2A6, SLC38A1, SLC3A1, SLC3A2, SLC75A1, SLC7A11, SLCO4A1, SOX11, SPEN, SPIB, SQLE, ST18, ST6GAL1, SYBU, SYCP2, SYT1, TBC1D1, TBC1D8, TBC1D9, TBL1X, TCF4,
TF, TGFBI, TIPARP, TKTL1, TLR4, TM4SF20, TMEM260, TMT1A, TRAF4, TRIB3, TUBB6, TWIST1, UGT2B17, VEGFA, YIPF6, ZBTB38, ZNF189, ZNF226, ZNF91

Gene set: Trimetozine
